Gene list: CPC007 A375 6H-ncgc00183690-01-10.0
Species: Homo sapiens
Database: Enrichr library LINCS L1000 Chem Pert
Set type: genes differentially expressed after treatment with a drug or compound
Resource: https://clue.io/

Up-regulated or higher (51):
- ACSF2 (acyl-CoA synthetase family member 2)
- ACTG1 (actin gamma 1)
- ADH5 (alcohol dehydrogenase 5 (class III), chi polypeptide)
- ADRB2 (adrenoceptor beta 2)
- ANKRA2 (ankyrin repeat family A member 2)
- AP2S1 (adaptor related protein complex 2 subunit sigma 1)
- APC2 (APC regulator of Wnt signaling pathway 2)
- APEH (acylaminoacyl-peptide hydrolase)
- ASRGL1 (asparaginase and isoaspartyl peptidase 1)
- ATXN10 (ataxin 10)
- ATXN3 (ataxin 3)
- BBIP1 (BBSome interacting protein 1)
- BBS4 (Bardet-Biedl syndrome 4)
- BIRC2 (baculoviral IAP repeat containing 2)
- BRAP (BRCA1 associated protein)
- C5 (complement C5)
- CCDC144A (coiled-coil domain containing 144A)
- CCDC81 (coiled-coil domain containing 81)
- CDKN2D (cyclin dependent kinase inhibitor 2D)
- CENPS (centromere protein S)
- CEP76 (centrosomal protein 76)
- CEP83 (centrosomal protein 83)
- CLDN7 (claudin 7)
- COLGALT2 (collagen beta(1-O)galactosyltransferase 2)
- CTRB2 (chymotrypsinogen B2)
- DNAJB4 (DnaJ heat shock protein family (Hsp40) member B4)
- ERAL1 (Era like 12S mitochondrial rRNA chaperone 1)
- FAIM (Fas apoptotic inhibitory molecule)
- GADD45B (growth arrest and DNA damage inducible beta)
- GHR (growth hormone receptor)
- GP6 (glycoprotein VI platelet)
- GRN (granulin precursor)
- GTF2H3 (general transcription factor IIH subunit 3)
- HDGFL3 (HDGF like 3)
- HOMER2 (homer scaffold protein 2)
- HSD17B11 (hydroxysteroid 17-beta dehydrogenase 11)
- IGFBP3 (insulin like growth factor binding protein 3)
- ITGB3BP (integrin subunit beta 3 binding protein)
- ITSN1 (intersectin 1)
- KIF5C (kinesin family member 5C)
- LINC00472 (long independently transcribed non-coding RNA 472)
- PCCB (propionyl-CoA carboxylase subunit beta)
- PKP3 (plakophilin 3)
- PLS1 (plastin 1)
- PTK2B (protein tyrosine kinase 2 beta)
- SMNDC1 (survival motor neuron domain containing 1)
- SUB1 (SUB1 regulator of transcription)
- TLCD3A (TLC domain containing 3A)
- UBE2C (ubiquitin conjugating enzyme E2 C)
- XRCC4 (X-ray repair cross complementing 4)
- ZNF148 (zinc finger protein 148)

Down-regulated or lower (25):
GINS3, TANC2, EGFR, ULK2, KAT8, BIRC5, TDRD3, RPN1, ELK4, MPP3, ERG28, HROB, GYG2, ZNF862, CCNC, ODR4, ABCA5, COMMD8, OXCT1, ATP6V1D, CHD3, COPS7B, COPS8, PRUNE1, LSR
